Organism: Rattus norvegicus
Source: Enrichr library TG GATES 2020
Set type: genes differentially expressed in rat or human cells and tissues after a compound
Resource: https://toxico.nibiohn.go.jp/english/

Genes (120):
Ccdc125, Cyp1a1, Thrsp, Kank2, Hes1, Ptprc, Mx2, Rapgef4, Ezr, Klf10, Gpx2, Stac3, Tnfaip3, Eva1a, Pklr, Myc, Cyp3a9, Fam151b, Arrdc3, RT1-S3, Cacna1f, Ifi44l, Fgf21, Irf7, H6pd,
LOC102555644, Ca1, Psmb8, Slbp, Hsdl2, Apol7a, Capg, Tagln, Tmed3, Rnasel, Itgal, Ifi44, Birc2, Nipal2, Ccdc28a, RT1-Db1, Lpxn, RT1-Ba, Mtmr7, Usp18, Slco1a4, Ramac, Smad7, Eci1, Pyroxd2,
LOC102555400, Mal2, Acy3, Fbxo30, Nceh1, Crip1, Cirbp, Rab30, Tom1l2, Fgfr3, Pfkp, Stat1, Ccl5, Cyp1a2, Giot1, Inhbe, Rt1-ec2, Dhx58, Tap1, Fasn, Cyp3a23-3a1, Mbp, Tsc22d1, Fastkd5, Rbm48,
Tusc3, Etv3, Plscr1, Arhgef26, Lgals9, Uba7, Acly, Slfn5, P4ha1, Abhd3, Epha4, Ca3, Bmpr2, Apol9a, Iqgap1, Ccdc66, RT1-Da, Glipr1, Tmem135, Klhl24, Isg15, Cxcl9, Dedd, Mpeg1, RT1-CE5,
Ccn2, Adh4, Elovl6, Nrbp2, Pde4b, Slc34a2, Stambpl1, Herpud1, Mafg, Axl, Slc2a5, Sds, E2f2, Sertad3, Slc16a10, Lgals3bp, Sgk1, Extl1, Irf9, Tle1

Gene set: 7d QND
